Set: CPC005 HA1E 24H-mbcq-10.0
Species: Homo sapiens
Database: Enrichr library LINCS L1000 Chem Pert
Set type: genes differentially expressed after treatment with a drug or compound
Resource: https://clue.io/

Up-regulated or higher (76):
IKBKB, TPT1, CCDC59, C11orf71, GRID2, DECR2, HBB, NRG1, CD320, ME2, KRT84, HADHA, NPRL3, CDC14B, TSKU, STUM, FBXO9, TPI1, PSME4, CAPRIN1, FOXF1, FNDC4, CARMIL1, AGO1, SMNDC1,
ARHGAP28, EIF3M, AASS, CHRNG, ATF4, DHDDS, AICDA, GPATCH1, XBP1, IGHM, HTRA1, NPY, DLEC1, IKBKE, AGL, TSC22D3, ADAM10, NQO2, EPS8L1, GORASP2, GABBR2, RGS2, RAB11B, APC2, ATG12,
ST6GAL1, HHLA1, ENPP1, SOS2, ACAT2, CETN2, TRAM2, NMT1, CCDC25, IL15, TWF2, BCLAF1, ARHGAP33, KCTD5, ATG4A, CACNG4, CCT8, HLA-DRA, CENPE, APBB1, DHRS7, ISG20, CTBS, APMAP, PAIP1,
LRPAP1

Down-regulated or lower (44):
- HOMER2 (homer scaffold protein 2)
- HTR3A (5-hydroxytryptamine receptor 3A)
- ACTL7A (actin like 7A)
- ERG28 (ergosterol biosynthesis 28 homolog)
- ERG (ETS transcription factor ERG)
- GOLGB1 (golgin B1)
- FAM184A (family with sequence similarity 184 member A)
- P4HA2 (prolyl 4-hydroxylase subunit alpha 2)
- BLTP1 (bridge-like lipid transfer protein family member 1)
- IFT81 (intraflagellar transport 81)
- CDO1 (cysteine dioxygenase type 1)
- PHKG2 (phosphorylase kinase catalytic subunit gamma 2)
- TP53BP1 (tumor protein p53 binding protein 1)
- CYP1A2 (cytochrome P450 family 1 subfamily A member 2)
- ATAD2 (ATPase family AAA domain containing 2)
- TJAP1 (tight junction associated protein 1)
- INPP1 (inositol polyphosphate-1-phosphatase)
- ACSBG1 (acyl-CoA synthetase bubblegum family member 1)
- PRKCI (protein kinase C iota)
- OSGIN1 (oxidative stress induced growth inhibitor 1)
- ARHGAP33 (Rho GTPase activating protein 33)
- FBXW4P1 (F-box and WD repeat domain containing 4 pseudogene 1)
- LINC00472 (long independently transcribed non-coding RNA 472)
- CTRB2 (chymotrypsinogen B2)
- ARL4C (ARF like GTPase 4C)
- RAD50 (RAD50 double strand break repair protein)
- AKT3 (AKT serine/threonine kinase 3)
- PPP2R5A (protein phosphatase 2 regulatory subunit B'alpha)
- FCER2 (Fc epsilon receptor II)
- ANKRD12 (ankyrin repeat domain 12)
- ATP8B2 (ATPase phospholipid transporting 8B2)
- HCG4B (HLA complex group 4B)
- ARHGAP35 (Rho GTPase activating protein 35)
- CACNA1I (calcium voltage-gated channel subunit alpha1 I)
- CACNB1 (calcium voltage-gated channel auxiliary subunit beta 1)
- SMAD3 (SMAD family member 3)
- PPP2R5D (protein phosphatase 2 regulatory subunit B'delta)
- GRK3 (G protein-coupled receptor kinase 3)
- SLC37A4 (solute carrier family 37 member 4)
- EP300 (EP300 lysine acetyltransferase)
- CARTPT (CART prepropeptide)
- KDM3A (lysine demethylase 3A)
- ITIH4 (inter-alpha-trypsin inhibitor heavy chain 4)
- EN1 (engrailed homeobox 1)
